Organism: Homo sapiens
Source: Enrichr library LINCS L1000 Chem Pert
Set type: genes differentially expressed after treatment with a drug or compound
Resource: https://clue.io/

Up-regulated or higher (94):
GYS1, CYTH1, CCDC6, KDR, NAV2, ZNF33B, TXNRD1, RELB, CDC14B, RASGRP2, ASF1B, GOLGA1, AIMP1, PRR14L, GPHN, ABHD2, KNG1, VAMP2, DECR2, ARL4A, ST6GAL1, SPAG4, PLGRKT, HK1, EMC1,
DPT, ATAD2, YIF1B, GTF2H3, MPZL1, ABI2, CHRNA3, PTGES, FZD1, CCND2, CCNF, ARHGAP12, KCNQ1, FZD9, NRG1, CD80, TM4SF1, JAG1, TSKU, ZNF821, PAIP1, ABR, ERG28, BMP15, H2BC8,
ALG12, DR1, PHKA1, GGT1, TERF2IP, PIP4K2A, SORBS3, ACOX1, CA4, DNASE1L2, ANKMY1, ADD3, IL6ST, CLCNKB, TANC2, CBLL1, APC2, ST8SIA3, OGFRL1, ACTB, TAOK2, GJD2, IFT74, CYP4A11, JAG2,
CSN1S1, FASTKD5, DKK3, LUM, CRLF1, ID2, DCAF11, NOSIP, GUF1, KDM4B, ZNF83, PTPRJ, AP3S2, HUNK, APMAP, OAZ2, ARIH1, KCNMA1, GALNT3

Down-regulated or lower (60):
HTR1D, CAPRIN1, CYP4F11, NOTCH1, EPAS1, DBP, CD320, GLI2, ATXN7L1, SPEN, FCER2, TIMM22, DIAPH1, AKT3, SH3BP5, ARHGAP28, APEH, LDAH, CHI3L1, ARHGAP35, ACTG1, EFCAB11, CDC25A, MAPK13, CAPNS1,
CIB2, EXOSC5, HOXD10, WDR26, MACF1, ZNF586, UTP25, FOS, NOP14-AS1, DPY19L2P2, ATXN1, PTPRK, ARHGAP33, CAT, LAMA3, NAXD, FHL2, DKFZP547G183, HNRNPH2, HINT1, CA12, CTSD, TLR5, APOE, ATP6V0C,
EVL, GOLGB1, AGL, EIF2B2, AKR1B1, EN1, PDLIM1, IGFBP3, SPX, CEP135

Gene list: CPC006 THP1 6H-azd8055-10.0
